# hesperidin-1294

Organism: Homo sapiens
Source: Harmonizome dataset CMAP Signatures of Differentially Expressed Genes for Small Molecules
Set type: small molecule perturbation
Association: gene-small molecule associations by differential expression of gene following small molecule perturbation
Measurement: gene expression by microarray

Increased expression (99):
ADAM10, AQP1, ARIH2, ASPH, ATP13A3, BBOF1, BCAT1, BCKDHB, CAPRIN1, CASP2, CCNG2, CD46, CDV3, CLIC4, COPA, CYTH4, DCUN1D4, DDX3X, DUSP10, ERLIN1, ETAA1, FBXW11, FSCN3, GEMIN8, GLE1,
GNA13, GNAQ, GNS, GTF2I, HDGFL3, HIPK3, IL6ST, ING1, KLHL20, LIN7C, LMAN1, MAPK14, MCL1, MDM4, MED20, MED25, MINDY2, MYO1E, NAB2, NAIP, NCBP1, NCK1, NCOA3, NFATC3, NUP160,
NUS1P3, NXT2, OAS2, PCGF2, PDLIM7, PECR, PHACTR1, PI4K2A, PRKAR1A, PRNP, PRUNE1, PTGES2, PTPN22, PWAR5, RAB3GAP2, RB1, RFXAP, S100A11, SCAMP1, SCYL2, SEC23A, SIPA1L1, SLC25A40, SPAST, STIP1,
STOML1, SUGP1, SWAP70, SYNJ2, TAF9B, TMED2, TNFRSF10B, TNFRSF12A, TNFRSF21, TPD52, TPD52L1, TWSG1, TXNDC15, UBXN4, UTRN, VAMP3, VEGFA, VPS37A, WDR1, WDR33, WSB1, XPO7, ZBTB6, ZNF552

Decreased expression (98):
RHBDF2 IL4R ANAPC2 SLC9A8 N4BP2L2-IT2 GPRC5C PKM CFP KCNMB3 ST3GAL1 SNX15 MON1B H1-10 TM7SF3 RHOBTB2 RAB5B DIP2A FAM53B PIM2 CHST10 TRPS1 RNASEL FCHO1 SREK1IP1 BAX
NFIC ACVR2B NOD1 CNP CPTP MYL5 PKN1 MED15 FHOD1 CTDNEP1 FCGRT GBF1 FBXL14 ADAP2 DEAF1 COG4 BAHD1 HIVEP3 RASSF1 TPRA1 ARID3A HPS6 GCC1 JUP GOLGA3
HDAC5 MAP1S TASL POMZP3 RPA4 ZNF571 MRM1 ACTN4 CSF1R L2HGDH FBXW7 DUSP8 MAP4K2 ZBED1 NLRX1 SLC44A1 GTPBP6 ARMC6 PTPRCAP RPRD2 UBE2O GALNT6 RNF19A WBP2 POMT1
SIRT2 FAM184A FURIN ANKRD36 ATG9A SPON2 DRAM1 GBA1LP WT1-AS VPS37B NT5M ASAP1-IT1 BATF SNRNP35 MATK POLM LMBR1L EPHX1 CAPN15 SLC39A7 BAK1 SASH3 KCTD7
